Organism: Homo sapiens
Source: Harmonizome dataset Tahoe Therapeutics Tahoe 100M Perturbation Atlas
Set type: drug perturbation
Association: gene-drug perturbation associations by differential expression of gene following drug perturbation
Measurement: gene expression by RNA-seq

Increased expression (100):
- P4HB (prolyl 4-hydroxylase subunit beta)
- MT2A (metallothionein 2A)
- FN1 (fibronectin 1)
- VEGFA (vascular endothelial growth factor A)
- IGFBP3 (insulin like growth factor binding protein 3)
- COL6A3 (collagen type VI alpha 3 chain)
- CD44 (CD44 molecule (IN blood group))
- ITGA2 (integrin subunit alpha 2)
- ENO1 (enolase 1)
- IFI6 (interferon alpha inducible protein 6)
- TMSB10 (thymosin beta 10)
- MYH9 (myosin heavy chain 9)
- CALR (calreticulin)
- STAT1 (signal transducer and activator of transcription 1)
- STC1 (stanniocalcin 1)
- HSP90AA1 (heat shock protein 90 alpha family class A member 1)
- GBE1 (1,4-alpha-glucan branching enzyme 1)
- B2M (beta-2-microglobulin)
- SAMD9 (sterile alpha motif domain containing 9)
- FTH1 (ferritin heavy chain 1)
- WWTR1 (WW domain containing transcription regulator 1)
- HSP90AB1 (heat shock protein 90 alpha family class B member 1)
- S100A9 (S100 calcium binding protein A9)
- ZBTB38 (zinc finger and BTB domain containing 38)
- RIGI (RNA sensor RIG-I)
- YBX1 (Y-box binding protein 1)
- HLA-B (major histocompatibility complex, class I, B)
- PSD3 (pleckstrin and Sec7 domain containing 3)
- ALCAM (activated leukocyte cell adhesion molecule)
- PHLDA1 (pleckstrin homology like domain family A member 1)
- PFN1 (profilin 1)
- MKI67 (marker of proliferation Ki-67)
- DCBLD2 (discoidin, CUB and LCCL domain containing 2)
- SPTBN1 (spectrin beta, non-erythrocytic 1)
- IGFBP7 (insulin like growth factor binding protein 7)
- FBXL7 (F-box and leucine rich repeat protein 7)
- EIF2AK2 (eukaryotic translation initiation factor 2 alpha kinase 2)
- CFB (complement factor B)
- LGALS1 (galectin 1)
- ZBTB20 (zinc finger and BTB domain containing 20)
- PLOD2 (procollagen-lysine,2-oxoglutarate 5-dioxygenase 2)
- PPP1R15A (protein phosphatase 1 regulatory subunit 15A)
- SP100 (SP100 nuclear body protein)
- SPARC (secreted protein acidic and cysteine rich)
- RPL23 (ribosomal protein L23)
- VMP1 (vacuole membrane protein 1)
- HAS2 (hyaluronan synthase 2)
- HNRNPA2B1 (heterogeneous nuclear ribonucleoprotein A2/B1)
- SERPINE1 (serpin family E member 1)
- MX2 (MX dynamin like GTPase 2)
- PLSCR1 (phospholipid scramblase 1)
- DPYSL3 (dihydropyrimidinase like 3)
- IFI16 (interferon gamma inducible protein 16)
- CENPF (centromere protein F)
- SULF1 (sulfatase 1)
- ANKH (ANKH inorganic pyrophosphate transport regulator)
- HSPA8 (heat shock protein family A (Hsp70) member 8)
- MAP4K4 (mitogen-activated protein kinase kinase kinase kinase 4)
- HMGA1 (high mobility group AT-hook 1)
- IL6ST (interleukin 6 cytokine family signal transducer)
- TOP2A (DNA topoisomerase II alpha)
- EIF4G1 (eukaryotic translation initiation factor 4 gamma 1)
- SH3BGRL3 (SH3 domain binding glutamate rich protein like 3)
- HIVEP2 (HIVEP zinc finger 2)
- RPL36 (ribosomal protein L36)
- RND3 (Rho family GTPase 3)
- FOXP1 (forkhead box P1)
- PARP14 (poly(ADP-ribose) polymerase family member 14)
- SETBP1 (SET binding protein 1)
- HNRNPU (heterogeneous nuclear ribonucleoprotein U)
- MBNL1 (muscleblind like splicing regulator 1)
- NRP1 (neuropilin 1)
- EEF1A1 (eukaryotic translation elongation factor 1 alpha 1)
- PALM2AKAP2 (PALM2 and AKAP2 fusion)
- ISG15 (ISG15 ubiquitin like modifier)
- TIMP1 (TIMP metallopeptidase inhibitor 1)
- OSMR (oncostatin M receptor)
- SRRM2 (serine/arginine repetitive matrix 2)
- CYB5R3 (cytochrome b5 reductase 3)
- SPOCK1 (SPARC (osteonectin), cwcv and kazal like domains proteoglycan 1)
- IFI44L (interferon induced protein 44 like)
- BRD2 (bromodomain containing 2)
- PLOD1 (procollagen-lysine,2-oxoglutarate 5-dioxygenase 1)
- IRAK2 (interleukin 1 receptor associated kinase 2)
- MSN (moesin)
- BNIP3L (BCL2 interacting protein 3 like)
- LDHA (lactate dehydrogenase A)
- ADAM12 (ADAM metallopeptidase domain 12)
- EHBP1 (EH domain binding protein 1)
- TNFAIP3 (TNF alpha induced protein 3)
- SON (SON DNA and RNA binding protein)
- EFNA5 (ephrin A5)
- EGR1 (early growth response 1)
- SMAD3 (SMAD family member 3)
- PARP9 (poly(ADP-ribose) polymerase family member 9)
- PRRC2C (proline rich coiled-coil 2C)
- ASPH (aspartate beta-hydroxylase)
- AFF1 (ALF transcription elongation factor 1)
- STC2 (stanniocalcin 2)
- RPL17-C18orf32 (RPL17-C18orf32 readthrough)

Decreased expression (100):
COL1A1 COL1A2 CXCL8 TPM4 TRIO GAPDH IER3 ATP13A3 LOX CALU AHNAK F3 ADAMTS6 PABPC1 PDE10A CAVIN1 CLIC4 TMEM165 RAB1A CADM1 KCNMA1 GFPT1 ANXA2 RABGEF1 UBR5
ELL2 TMEM158 TBC1D23 COPB1 SBF2 EXT1 NDRG1 SEC31A COL7A1 PRR16 RICTOR RTN4 SEMA5A LOXL2 ABI3BP HILPDA CALD1 RAB6A PJA2 WSB1 RLF PRELID2 TM4SF1 PRRC1 FBN1
TMEM39A VCL KPNB1 KIAA1217 RNF168 SEC24D FGFR1 P4HA2 ZEB1 COG5 RBMS3 AP3B1 CLINT1 SEC24A NLRP1 ITGB1 TMEM263 DOCK5 RAB5A LMAN1 CNTN5 KDM3A CTNND1 GNAS ITGAV
COL5A1 TMEM41B PRKRIP1 UBC SLC25A36 MAP1B RRBP1 BIRC6 RHEB KMT2C KDM7A RNF121 TPT1 TFG TMSB4X CD109 ARFGAP3 COL6A2 EIF2AK3 COPB2 RPS6KC1 USP3 EVI5 SUPT3H RASA2

Set: Larotrectinib_HS-578T
Larotrectinib perturbation in HS-578T cell line (Tahoe Therapeutics)
